Organism: Homo sapiens
Source: Harmonizome dataset Tahoe Therapeutics Tahoe 100M Perturbation Atlas
Set type: drug perturbation
Association: gene-drug perturbation associations by differential expression of gene following drug perturbation
Measurement: gene expression by RNA-seq

Increased expression (100):
HSP90AA1, INTS6, APLP2, RPS3, LOC102724023, GBE1, LRRC23, HSPA8, RPS8, EGR1, RPS6, RPS12, EIF4G2, PPP1R15A, SPTAN1, ZSWIM6, HNRNPA2B1, CEMIP2, NPM1, RPL37A, GOLGB1, BRD2, HOMER1, POTEF, RPS2,
RACK1, RIPK1, DNAJA1, RPL26, FOS, HIVEP2, HNRNPH1, SFTPA2, HSP90AB1, PIK3R3, EIF2AK1, AREG, RPL18, BHLHE40, RPL36, JUN, AEBP2, TMBIM6, MACROD2, TAPBP, EIF4A2, RPL7, RPS17, MYL6, MYH9,
ASPH, TGFB1, RPS27, AKAP12, CALM1, SLC9A1, ZFP36, IER2, PPP1R13B, RPS18, UTRN, FOSB, GLS2, TPM3, HLA-B, DST, EEF1G, MCL1, NABP1, NR4A1, VCL, SEMA4A, FAM107B, VIM, TLN1,
TIMP2, PRPF40A, PRKCA, CTNNB1, SKP1, POU2F2, BAIAP2, DNAJC5, SGMS2, HNRNPDL, TUFT1, RPL37, TRIM72, HADHA, STAT1, H1-4, EXT1, EFNB2, PNN, EIF4G1, SQSTM1, COX4I1, TMA7, CLU, POLN

Decreased expression (100):
FAT1, GAPDH, AHNAK, PTMA, HSPA5, HSP90B1, NFAT5, P4HB, ERO1A, DLG1, MKI67, TOP2A, MED13L, NF1, RBPJ, NDRG1, TMSB10, TPM4, BIRC6, RAD51B, KPNB1, APBB2, SERINC5, ERRFI1, CNOT2,
MSI2, TPT1, SETD5, DIAPH3, LMAN1, KRT18, SEC31A, RAD21, WSB1, PAN3, NUCKS1, PHLDA1, PIK3C2A, YWHAZ, JMJD1C, PABPC1, RPS24, DDX17, TBC1D22A, ZFAND3, IARS1, NPEPPS, ARL6IP1, ANKRD17, ZNF292,
TUBB, ZNF207, XPO1, USP34, PGK1, CTNND1, PLAUR, SLC25A36, KHDRBS1, STRN3, KDM2A, WDR45B, TNKS, NUP58, FDPS, CD2AP, LCORL, SLCO1B3, FHIP1A, ARF4, UBE2E2, ASNS, PRELID2, MKLN1, SMC4,
OGA, UBE2D3, CENPF, PRKRIP1, TUBA1B, HSPA9, RLF, HMGB2, MGAT5, OLA1, MARK3, TAS2R14, PTK2, COPB2, TEAD1, SHROOM3, ZCCHC7, GARS1, SRP54, FAM117B, APOLD1, ANKRD11, MLLT10, EEF2, FAF1

Gene list: AZD-7648_HCT15
AZD-7648 perturbation in HCT15 cell line (Tahoe Therapeutics)
